Organism: Homo sapiens
Source: Harmonizome dataset Tahoe Therapeutics Tahoe 100M Perturbation Atlas
Set type: drug perturbation
Association: gene-drug perturbation associations by differential expression of gene following drug perturbation
Measurement: gene expression by RNA-seq

Increased expression (100):
- PDE4D (phosphodiesterase 4D)
- HSP90AB1 (heat shock protein 90 alpha family class B member 1)
- ERRFI1 (ERBB receptor feedback inhibitor 1)
- HSPA5 (heat shock protein family A (Hsp70) member 5)
- HSP90B1 (heat shock protein 90 beta family member 1)
- ITPR2 (inositol 1,4,5-trisphosphate receptor type 2)
- YBX3 (Y-box binding protein 3)
- RAD51B (RAD51 paralog B)
- PPP6R3 (protein phosphatase 6 regulatory subunit 3)
- MDGA2 (MAM domain containing glycosylphosphatidylinositol anchor 2)
- SYNE2 (spectrin repeat containing nuclear envelope protein 2)
- ZNF638 (zinc finger protein 638)
- RBM39 (RNA binding motif protein 39)
- CANX (calnexin)
- SLC2A3 (solute carrier family 2 member 3)
- AFF3 (ALF transcription elongation factor 3)
- ZCCHC7 (zinc finger CCHC-type containing 7)
- HNRNPA2B1 (heterogeneous nuclear ribonucleoprotein A2/B1)
- PRELID2 (PRELI domain containing 2)
- EIF4G3 (eukaryotic translation initiation factor 4 gamma 3)
- RERE (arginine-glutamic acid dipeptide repeats)
- NUFIP2 (nuclear FMR1 interacting protein 2)
- KCNMA1 (potassium calcium-activated channel subfamily M alpha 1)
- NF1 (neurofibromin 1)
- PRKDC (protein kinase, DNA-activated, catalytic subunit)
- COPA (coat protein complex I subunit alpha)
- DNAJA1 (DnaJ heat shock protein family (Hsp40) member A1)
- ANKRD36 (ankyrin repeat domain 36)
- STK4 (serine/threonine kinase 4)
- MCL1 (MCL1 apoptosis regulator, BCL2 family member)
- PRKCE (protein kinase C epsilon)
- GBE1 (1,4-alpha-glucan branching enzyme 1)
- GOLGB1 (golgin B1)
- NIPBL (NIPBL cohesin loading factor)
- RAB1A (RAB1A, member RAS oncogene family)
- INTS6 (integrator complex subunit 6)
- FMNL2 (formin like 2)
- OGA (O-GlcNAcase)
- GFPT1 (glutamine--fructose-6-phosphate transaminase 1)
- CSNK1A1 (casein kinase 1 alpha 1)
- BRD2 (bromodomain containing 2)
- LMAN1 (lectin, mannose binding 1)
- TLN1 (talin 1)
- ASH1L (ASH1 like histone lysine methyltransferase)
- AGAP1 (ArfGAP with GTPase domain, ankyrin repeat and PH domain 1)
- SIPA1L1 (signal induced proliferation associated 1 like 1)
- PTK2 (protein tyrosine kinase 2)
- KDM3A (lysine demethylase 3A)
- MTHFD1L (methylenetetrahydrofolate dehydrogenase (NADP+ dependent) 1 like)
- TRA2A (transformer 2 alpha homolog)
- DST (dystonin)
- AP3B1 (adaptor related protein complex 3 subunit beta 1)
- ACTR2 (actin related protein 2)
- EXT1 (exostosin glycosyltransferase 1)
- MORF4L2 (mortality factor 4 like 2)
- ERC1 (ELKS/RAB6-interacting/CAST family member 1)
- CTNNA1 (catenin alpha 1)
- HIVEP2 (HIVEP zinc finger 2)
- BZW1 (basic leucine zipper and W2 domains 1)
- SCD (stearoyl-CoA desaturase)
- GNAI3 (G protein subunit alpha i3)
- IGF1R (insulin like growth factor 1 receptor)
- HSP90AA1 (heat shock protein 90 alpha family class A member 1)
- HSPA9 (heat shock protein family A (Hsp70) member 9)
- CTTN (cortactin)
- EEF2 (eukaryotic translation elongation factor 2)
- P4HA1 (prolyl 4-hydroxylase subunit alpha 1)
- YWHAZ (tyrosine 3-monooxygenase/tryptophan 5-monooxygenase activation protein zeta)
- KDM2A (lysine demethylase 2A)
- SEC31A (SEC31 homolog A, COPII component)
- CCNY (cyclin Y)
- ASAP1 (ArfGAP with SH3 domain, ankyrin repeat and PH domain 1)
- TPM3 (tropomyosin 3)
- R3HDM2 (R3H domain containing 2)
- ARIH1 (ariadne RBR E3 ubiquitin protein ligase 1)
- HSPD1 (heat shock protein family D (Hsp60) member 1)
- HOMER1 (homer scaffold protein 1)
- ATF6 (activating transcription factor 6)
- AEBP2 (AE binding protein 2)
- WWOX (WW domain containing oxidoreductase)
- HERC4 (HECT and RLD domain containing E3 ubiquitin protein ligase 4)
- EIF2AK3 (eukaryotic translation initiation factor 2 alpha kinase 3)
- RIMS2 (regulating synaptic membrane exocytosis 2)
- EXOC4 (exocyst complex component 4)
- RICTOR (RPTOR independent companion of MTOR complex 2)
- BNIP3L (BCL2 interacting protein 3 like)
- DNAJC5 (DnaJ heat shock protein family (Hsp40) member C5)
- BPTF (bromodomain PHD finger transcription factor)
- IMMP2L (inner mitochondrial membrane peptidase subunit 2)
- ERO1A (endoplasmic reticulum oxidoreductase 1 alpha)
- DENR (density regulated re-initiation and release factor)
- ANO6 (anoctamin 6)
- JMJD1C (jumonji domain containing 1C)
- CAMTA1 (calmodulin binding transcription activator 1)
- NR4A3 (nuclear receptor subfamily 4 group A member 3)
- TNKS (tankyrase)
- SPAG9 (sperm associated antigen 9)
- ZFAND3 (zinc finger AN1-type containing 3)
- FOS (Fos proto-oncogene, AP-1 transcription factor subunit)
- UBR4 (ubiquitin protein ligase E3 component n-recognin 4)

Decreased expression (100):
- GAPDH (glyceraldehyde-3-phosphate dehydrogenase)
- TMSB10 (thymosin beta 10)
- RPS21 (ribosomal protein S21)
- EGR1 (early growth response 1)
- RPL35A (ribosomal protein L35a)
- PTMA (prothymosin alpha)
- TPI1 (triosephosphate isomerase 1)
- RPS3 (ribosomal protein S3)
- PFN1 (profilin 1)
- RPLP1 (ribosomal protein lateral stalk subunit P1)
- RPS19 (ribosomal protein S19)
- MT2A (metallothionein 2A)
- RPL26 (ribosomal protein L26)
- RPL23 (ribosomal protein L23)
- RPL34 (ribosomal protein L34)
- RPL37 (ribosomal protein L37)
- RPS27 (ribosomal protein S27)
- IFI6 (interferon alpha inducible protein 6)
- HLA-B (major histocompatibility complex, class I, B)
- RPL12 (ribosomal protein L12)
- MYL12B (myosin light chain 12B)
- RPL36 (ribosomal protein L36)
- TFPI2 (tissue factor pathway inhibitor 2)
- RPLP2 (ribosomal protein lateral stalk subunit P2)
- RPS29 (ribosomal protein S29)
- RPS15 (ribosomal protein S15)
- POTEF (POTE ankyrin domain family member F)
- RPS12 (ribosomal protein S12)
- TXNRD1 (thioredoxin reductase 1)
- RPS6 (ribosomal protein S6)
- OSMR (oncostatin M receptor)
- RPS8 (ribosomal protein S8)
- RPL19 (ribosomal protein L19)
- FTL (ferritin light chain)
- RPS17 (ribosomal protein S17)
- BSG (basigin (Ok blood group))
- CDK17 (cyclin dependent kinase 17)
- PHLDA1 (pleckstrin homology like domain family A member 1)
- SMURF2 (SMAD specific E3 ubiquitin protein ligase 2)
- RPL31 (ribosomal protein L31)
- RPL36A (ribosomal protein L36a)
- RPL27 (ribosomal protein L27)
- TPM2 (tropomyosin 2)
- RPL32 (ribosomal protein L32)
- PTPN12 (protein tyrosine phosphatase non-receptor type 12)
- RPS23 (ribosomal protein S23)
- RPL5 (ribosomal protein L5)
- RPL11 (ribosomal protein L11)
- ATP5F1E (ATP synthase F1 subunit epsilon)
- PTMS (parathymosin)
- RPL8 (ribosomal protein L8)
- RPL37A (ribosomal protein L37a)
- IGF2 (insulin like growth factor 2)
- RPS16 (ribosomal protein S16)
- RPL38 (ribosomal protein L38)
- RPS13 (ribosomal protein S13)
- RPS27A (ribosomal protein S27a)
- GPX4 (glutathione peroxidase 4)
- PHLDB2 (pleckstrin homology like domain family B member 2)
- VIM (vimentin)
- RPL9 (ribosomal protein L9)
- CAPZA1 (capping actin protein of muscle Z-line subunit alpha 1)
- RPS14 (ribosomal protein S14)
- SRGAP1 (SLIT-ROBO Rho GTPase activating protein 1)
- TUBA1B (tubulin alpha 1b)
- SMC4 (structural maintenance of chromosomes 4)
- RPL35 (ribosomal protein L35)
- RPS25 (ribosomal protein S25)
- RPL28 (ribosomal protein L28)
- STAT1 (signal transducer and activator of transcription 1)
- GSTP1 (glutathione S-transferase pi 1)
- RPS10 (ribosomal protein S10)
- MIDN (midnolin)
- PNPT1 (polyribonucleotide nucleotidyltransferase 1)
- PPP3CA (protein phosphatase 3 catalytic subunit alpha)
- MT1X (metallothionein 1X)
- RUSC2 (RUN and SH3 domain containing 2)
- S100A6 (S100 calcium binding protein A6)
- S100A11 (S100 calcium binding protein A11)
- SHC1 (SHC adaptor protein 1)
- YBX1 (Y-box binding protein 1)
- SEMA3C (semaphorin 3C)
- CBX3 (chromobox 3)
- B2M (beta-2-microglobulin)
- TFPI (tissue factor pathway inhibitor)
- CHCHD2 (coiled-coil-helix-coiled-coil-helix domain containing 2)
- HLA-A (major histocompatibility complex, class I, A)
- KRT18 (keratin 18)
- RPL10A (ribosomal protein L10a)
- TAPBP (TAP binding protein)
- S100A9 (S100 calcium binding protein A9)
- ASTN2 (astrotactin 2)
- ANP32E (acidic nuclear phosphoprotein 32 family member E)
- NDUFA1 (NADH:ubiquinone oxidoreductase subunit A1)
- PPDPF (pancreatic progenitor cell differentiation and proliferation factor)
- CDCP1 (CUB domain containing protein 1)
- CENPE (centromere protein E)
- KCMF1 (potassium channel modulatory factor 1)
- ATP5F1B (ATP synthase F1 subunit beta)
- HMGA1 (high mobility group AT-hook 1)

Gene list: Gemfibrozil_NCI-H23
Gemfibrozil perturbation in NCI-H23 cell line (Tahoe Therapeutics)
